Gene set: PRSS53
Species: Homo sapiens
Database: Harmonizome dataset LINCS L1000 CMAP CRISPR Knockout Consensus Signatures
Description: serine protease 53 (NCBI Entrez Gene Database, 339105)
Link: https://ncbi.nlm.nih.gov/gene/339105
Set type: gene perturbation
Association: gene-gene associations by differential expression of gene A following perturbation of gene B
Measurement: gene expression by L1000 assay

Increased expression (249):
MAP7 GNAS APOD XIC DSP SMC1A TENT5A MBL2 DYNLL1 PROM1 AREG DEGS1 PERP PMP22 ASPN IER5 TXLNA NOTCH2NLA SLC20A1 GOLGA8H MYO6 GADD45A PIP SLC75A1 HMOX1
SKIC2 IFI6 FN1 GSN NEAT1 HSPA1A CLDN4 CASP2 TIMM22 NID2 EFNB2 PLXND1 PXDC1 RRAGA ARHGAP29 TNFRSF10B KRT14 HMGCS1 KLK5 MICAL2 GAPDH PKD1P1 SCGB2A2 SGK1 ENPP1
EPCAM THBS1 CXCL14 SLC16A6 ABCA2 AGAP1 RPS27L HNRNPL GLA THBS2 PIEZO2 DDAH1 CLDN3 NVL PLK2 ARHGAP17 SWAP70 TRIM44 JAG1 TIMP3 NOTCH1 GPNMB NPEPL1 NPIPA1 SNRNP70
BRD2 PILRB FARP1 KANK1 RAMP1 ELF5 LIPG SPINK2 MYC NUTF2 DNAJC12 COL9A3 TM4SF1 KCTD5 SRPX COPG1 LYN TUFT1 IL6R PLAT LRPAP1 SQLE FAM30A GOLGA8A ZNF512B
FBLN2 PLPP2 AHR LSS EML3 DDX21 PLEC RGS5 NNMT PTK2B TPSAB1 UBR4 MYO1B CTSK COL16A1 C3 SAMD4A VTCN1 JUP NUAK1 ZBTB38 RASGRP3 FNDC3B ERMP1 FBXW12
ATP13A1 DOHH ADAMTS1 TCTA PUM3 DUSP10 SAFB PRRC2C PIEZO1 DCLK1 PDCD4 OXTR PDPK1 APC2 IPO13 SCD5 TGFBR3 ADCY1 ADGRF5 YBX1 CGA DKFZP586I1420 CCNA2 PLAAT3 CLEC3B
STAT3 ZNF160 SNAI2 KIF13B REPIN1 PRG2 CLUH ANKRD11 TRIO LMNA ITGAV LIMS1 CEL KRT23 SLC5A6 APOLD1 SPEN MAST4 UPF1 WDR7 ZDHHC11 PDGFRB SCRIB AKAP9 NFAT5
BAZ2B DOCK9 VCL PRKAR1A ECM1 HLA-DQA1 ADARB1 KRT7 IGF2R AMIGO2 INHBA TSC22D2 MTUS1 ELK3 CLCN7 TNFRSF12A CEBPB UAP1L1 MYH9 MAF NPIPB3 SPOCK1 COL4A5 NXN NCDN
ATP6V0A1 DKK1 SMAD7 MAGED1 KPNA6 SIK1 NUP210 DDX3X PHACTR2 CD36 NBPF10 AKR1B1 SPATA20 SSH1 UBA1 DYNC1H1 TESC DAPK3 COL9A2 FAT1 WDR6 LGALS1 CES3 SDC3 AP3D1
SOX9 MYH10 DUSP7 ARHGEF2 MYOF COL15A1 DUS1L MXRA5 CDK2AP1 PLXNC1 CTSD LRP8 NFIB STK25 HDLBP PLXNA1 CASP10 BASP1 TNK2 SUGP2 IRS2 SQSTM1 EFHD1 DAB2

Decreased expression (249):
RPS4Y1 SSBP2 EIF1AY KDM5D MAL CA2 C7 GATM SLC6A8 RARRES2 MME DHRS3 TCF21 SCNN1A HBB S100P NELL2 ID1 CSRP3 ID4 RASGRP1 ID3 IL15 PLCB1 CD52
BIRC3 DDX3Y SERPINB9 SLC4A4 AK4 PTPRZ1 NTS MMP12 CCL4 SLC4A1 ERAP2 NPTX2 SLC16A1 TREM1 VAMP5 TSPAN8 PRDX2 CSTA LTB IFI16 FGF2 GYPC RGCC RBM3 APOBEC3G
NHERF1 TMEM100 C1R SNX7 PLBD1 LCK OIP5 PSAT1 DLGAP5 SELENBP1 ATG5 P3H2 CETN2 WNT5A EFEMP1 CDK14 GPM6B ALOX5 SKIC8 IL32 DNTT SLC2A5 CAV2 CXCL12 PSAP
CAV1 CFI G0S2 CDC20 LYZ IL1R2 CADPS2 APOBEC3A GCA AOX1 ALDH1A2 SLC22A4 MDFIC FABP6 RCBTB2 NREP GBP2 SORL1 LY96 PRKD1 COL1A2 CHIT1 HSD11B1 IMPA2 ADGRG2
TSPAN6 GPC3 GUCY2C NMT2 ARID4A PEX2 ACTA1 ZNF277 LY6D MT1F CHN1 TMEM135 BLVRB IL7R AURKB S100A12 KRT13 NLGN4X HILPDA TNNC1 SLC7A7 ADPRM HIKESHI POLE2 ANKRD49
GCH1 TADA2A DPYD ADIRF TEAD4 TMEM14A THYN1 ASNS EAPP PDE4B AHSP HAUS4 CALB1 S100A9 LTBP1 FHL1 SALL2 KLRB1 MYH2 SELL C5AR1 SLN ANK2 YIPF5 FGFR2
NUDT21 BIRC5 NUP37 EPB42 MNDA STON1 ANKS1B UGP2 DAZAP2 PLP1 CASP1 LPAR6 CANX CD2 TCEA1 BANK1 RAD54B RBM34 SPC25 SULT1C2 EGLN3 IQGAP2 CARHSP1 CD99 ERLIN2
NAP1L3 PAK1 SET B3GNT1 MID1IP1 L1TD1 OAZ1 MTARC2 GPR65 SLC16A5 DCXR MYOT ALAS2 ACOT7 CD48 CD69 COPS7A SERPINE2 NMU CD9 ZNF232 TCEAL2 LTA4H PRKCA CHEK2
IFITM1 PSMC3 PRKAG1 NPL GIN1 ZFP36L1 RAD51AP1 GZMA RNF14 CLDND1 TMT1A FXYD3 EVI2A PDE6D CSGALNACT1 FZD6 PGD MYL2 PRKCQ HYOU1 NUDT4 SLC2A1 TPM4 SAXO6 ITK
POT1 ARG2 ASH2L HOXB7 FCN1 ZDHHC6 DIXDC1 C17orf75 RAB20 HSPA8 PBX1 ANG APOC3 TAF12 RFC2 HMBS GSTA1 NR1H3 PPP1R3C FERMT1 CD247 MDK UQCRC2 RNF187
